HDAC6
Homo sapiens, Harmonizome dataset LINCS L1000 CMAP CRISPR Knockout Consensus Signatures

histone deacetylase 6. Histones play a critical role in transcriptional regulation, cell cycle progression, and developmental events. Histone acetylation/deacetylation alters chromosome structure and affects transcription factor access to DNA. The protein encoded by this gene belongs to class II of the histone deacetylase/acuc/apha family. It contains an internal duplication of two catalytic domains which appear to function independently of each other. This protein possesses histone deacetylase activity and represses transcription. [provided by RefSeq, Jul 2008] (NCBI Entrez Gene Database, 10013)

Link: https://ncbi.nlm.nih.gov/gene/10013
Set type: gene perturbation
Association: gene-gene associations by differential expression of gene A following perturbation of gene B
Measurement: gene expression by L1000 assay

Increased expression (250):
GAPDH XIC IKBKE SSX1 ADM SFRP1 NELL2 CLCA1 DUOX2 SCD5 AREG OLFM4 DEFA5 OPHN1 SLC16A1 S100A12 MICAL2 PCP4 TIMM9 RAB21 RRS1 VEGFC CDC20 PBX1 FABP1
E2F2 DDX42 RPL36 TSHR TNFSF10 BID MT1F MMP12 CCNA2 ZBTB35 MT1G NT5E H2AC6 GRAMD2B STC2 ZNF266 UGT2B17 CD48 TBL1XR1 CASP10 AHSP CHAC1 TMEM158 SPINK4 HMGB1
GNA13 DENND1A ZFP36L2 RGS20 TBXA2R SLC26A3 CA4 NEUROD1 NRN1 CHGB FZD7 HMGA1 PFDN4 FCGBP SYT1 AK4 RPS5 DKK1 HBD TG RAB23 ANXA1 PADI2 SCGB2A2 EDEM3
SLC24A3 GYG2 NAV2 VIL1 CAV1 DAXX HNRNPH3 CEACAM7 IVNS1ABP ORC1 CBS MUC2 LMO3 MPO TBX3 CA8 TFDP1 PTCH1 GPA33 CNN2 ZNF217 PGLS HP1BP3 CLCA4 VPS51
SUCLG2 RPL26 GASK1B ETS1 FCN1 TESK1 RCBTB2 HNRNPA3 SQOR MAPK14 CEACAM5 PPP6C ITGA6 DEFA6 MAD2L1 GUCA2A DMTF1 THBS1 KRT20 CDH17 MT1X MGAM MKI67 MEP1A TGIF1
SREK1 RPL14 NPY1R SLC2A3 NOP53 ARMCX2 PCK2 KIF14 EFEMP1 ZC3HAV1 IRS1 RPL10A CCNG1 SSR1 SCGB1D2 RPL29 GALNT3 AFP BMP2 MT1HL1 LSM5 FGFR2 MEST HBEGF ELL2
RPL5 ARL4A ECT2 NEDD4 IPO5 AP1S2 MT1E TFF3 BCL11B RIOK3 GABRA5 DEK PIGR PID1 CEACAM1 NDC80 SLC25A6 ABCF1 CALD1 AZF1 PPP1R17 ENTREP1 EXOC5 PRNP SUMO3
LYRM4 ID1 TP63 GDF3 RFNG CXCL11 GLI3 VRK1 RPL35 EIF3F CLIC3 CLDN1 TCF7L1 CASP1 FGF7 SELENBP1 AHCY VCAN DYNLL1 VSNL1 BUB1 RELN MAGEA3 CNN1 MS4A12
HNRNPH1 MYO1B COL8A1 MYBL1 ANXA3 WT1 ANKS1B ATP5PD XCL1 ZMIZ1 AHCYL1 CALB1 DNAJC9 FXR1 ESD MT1H ADAMTS5 YWHAZ WSB1 ADD3 ZNF281 ADAMDEC1 MICB ZNF552 CDC42EP3
OLFM1 EXOSC8 RTN3 RFC3 ANP32E ZNF423 NUP37 CORO1A STAC EEF1B2 GBP1 WAC LEFTY1 HMBS TLR4 ZIC3 LY96 RPL11 CKS2 ARID1A MME PDE5A ABHD6 MYO15B CDC25B

Decreased expression (249):
TMSB15A HOPX NPTX2 MAOB RPS4Y1 PROM1 HLA-DQA1 DHRS2 TARP AKR1C2 AQP3 TIMP1 REEP1 HMOX1 TBC1D9 PRKACB AKR1C3 SNX10 TIMM17B SPP1 LIMCH1 GATM ADO HLA-DPA1 TTC39A
GPNMB SLPI GPX3 TSPAN13 FRY CP ST6GAL1 SEPHS2 GPR137B CLU MAP7 PLA2G2A LCP1 CLDN10 AKAP12 CXCL14 NNMT CRIP1 TCIM ACSL1 AKR1B1 AKR1C1 DNAJA3 WWTR1 CYB5A
GUCY1A1 CX3CR1 ALOX5 SC5D COL9A3 UCHL1 HSPB8 ERG PLAAT3 BCAP31 PPP1R3C MMP1 VAMP8 CD81 CRIP2 DEFB1 COLEC12 NPRL2 HSPA1A STK26 TFPI CACNA1D AZGP1 BHLHE41 ALDH1A3
PAPSS2 GATA2 TNFRSF10B RNF167 MAGED2 SYBU PRKAR2B ENPP4 TBC1D8 PDZK1 IDS CST6 CSRP2 PSD3 DEGS1 SLC35A2 SLC1A1 ENPP2 PDHX HDAC6 DNAJC12 HAMP SLC4A4 ATP6AP1 HLA-DRA
CRYBG1 G6PD TMEM45A ACVR1B PLEKHA5 SERPINB6 CYFIP2 CDIPT SERPINI1 SLC39A8 CLGN FOXC1 ABCG1 PLEK TMEM176B COPS7A TACSTD2 HS3ST1 RCAN2 FAM3C F8 MGP AEBP1 IFT27 NETO2
ARHGAP29 TUBA1A TDO2 CFH TWIST1 RGS2 DAB2 AMDHD2 RUNX1 PLD3 SYNRG EFNA1 STK39 S100A10 MRPS30 MGLL ADIRF COMP BCAS1 PDLIM3 SERPINA3 KLK6 FBP1 PCSK1N FXYD2
ANKRD10 HEATR1 SAMSN1 KDM5D HSD11B1 NCALD TIMM22 IDH2 FGFR3 LYZ CGA SERPINA5 HOXC10 CTSL MTUS1 SPINT2 RETREG1 LAPTM5 GOLGA8H RAMP1 RNASET2 SFTPC H2BC12 APMAP GSTT1
SPINT1 RAB9A THAP11 MYO6 A2M CCN3 EOLA2 IRAK1 CCL18 TP53BP1 HOXC6 ACSM3 GUCY1B1 NEFH ME1 DACH1 NPAS2 SYT17 MPC1 WLS EOLA1 GRB14 VWA5A TYROBP DMXL1
NDUFA8 SPON1 MAP3K5 CSGALNACT1 ADGRL2 CNP ALOX5AP SSBP2 SLC3A1 VAMP7 SORBS1 GALNT14 FAM149A ZNF185 NRCAM DYNLT3 LRPAP1 NDRG1 QPRT JAM3 MAGEB2 HEY1 LRBA PRDX4 TEX10
ALOX15B BAG3 COXFA4L2 RRAGD SEL1L3 CDKN1C ADAMTS3 WDR13 FLRT3 LGALS3 PTPRE BSCL2 BTK PMM2 METRN C1RL HGD AHR PRPS2 OCRL VWF TMOD1 LAMP1 GRAMD1C
